Organism: Mus musculus
Source: Enrichr library RNAseq Automatic GEO Signatures Mouse
Set type: genes differentially expressed between conditions of a GEO RNA-seq study

Up-regulated or higher (250):
Acer3, Acnat2, Actr3-ps, Adam11, AI413582, Alg12, Alpk1, Amn, Apcs, Apoa4, Atp6v0e2, B3galnt1, Bbln, Bnip2, C1rb, C1s2, C4bp, Capza1-ps1, Cpb2, Cbr1b, Cd14, Cd302, Cdk2ap2, Cebpd, Cfh,
Chd9, Chi3l1, Clpx, Clu, Cnbd2, Cp, Cpne8, Crym, Csrp3, Cstb, Cxcl1, Cyp39a1, Cyp4f40, Dbndd2, Depp1, Dnajc12, Dok3, Dpy19l1, Dynlt1b, Eci3, Egr1, Lbp, Eif3s6-ps4, Eif4ebp1, Elobl,
Enho, Eno1b, Fam187b, Fancl, Fas, Fes, Fga, Fgg, Fgl1, Fkbp5, Flot1, Fndc10l, Fyb1, Gata6, Gde1, Gemin4, Glrx, Gm10163, Gm10240, Gm10401, Gm11212, Gm11868, Gm13328, Gm13370, Gm13394,
Gm13841, Gm14094, Gm14292, Gm15703, Gm15772, Gm16332, Gm18360, Gm18551, Gm20656, Gm2427, Gm26983, Gm3375, Gm3508, Gm3650, Gm3756, Gm4353, Gm4742, Gm5398, Gm5510, Gm5575, Gm6123, Gm6520, Gm6682, Gm6728, Gm6733,
Gm6916, Gm6969, Gm7984, Gm7993, Gm8036, Gm8210, Gm8355, Gm8420, Gm8494, Gm8615, Gm8797, Gm8918, Gm9673, Gng10, Gpat3, Grn, Gsdme, Gskip, Gtf2a2, Gucy2c, H2-Q2, H2-Q5, H2-T11-ps, H2-T13, H2-T7,
H2ac1, H2ac20, Hdac1-ps, Hmga1b, Hp, Hpx, Hspa5, Dap, Ifi27l2b, Ifitm2, Igsf23, Il1r1, Il1r2, Iqcc, Isyna1, Itga4, Itih3, Itih4, Junb, Klhdc8a, Kng2, Kpna2rt, Krt8-ps, Lcat, Lcn2,
Lgalsl, Lilrb4b, Litaf, Lrg1, Lyrm2, Manf, Miga1, Morf4l2, Mrpl27-ps, Mrpl48-ps, Mrto4-ps2, Mt1, Mt2, Mx2, Nfkbiz, Ngdn, Nrg4, Nuggc, Ocel1, Ocstamp, Orm1, Orm2, Orm3, Ostc, Parp16,
Pcna-ps2, Pid1, Ppihl, Ppp1r11, Prdx2-ps1, Prg4, Ptpn2, Raph1, Rgs2, Rnase4, Rnaset2a, Rnps1-ps, RP24-229E19.1, Rpap3, Rpl15-ps6, Rpl27a-ps2, Rpl3-ps1, Rpl34-ps1, Rps15a-ps8, Rps18-ps5, Rps18-ps6, Rps2-ps10, Rps20, Rps29, Rps3a2,
Rps3a3, Rtl8b, Saa3, Sae1, Samd1, Scand1, Scara5, Scml2, Scpep1, Sdf2l1, Sema4b, Serpina10, Serpina11, Serpina3m, Serpina3n, Aig1, Sft2d1rt, Shroom4, Mup1, Slc3a1, Slc41a3, Slc45a3, Slpi, Smco4, Snx10,
Socs3, Stat3, Syvn1, Tacc2, Tango2, Tbc1d8, Tdg-ps, Tdg-ps2, Tgm2, Tgtp1, Tifa, Timm10b, Tmc5, Tmem167, Tmem41a, Tmprss2, Tnfaip3, Tpd52, Tram2, Trim34b, Trpm2, Tsen15, Vcpkmt, Wdfy1, Wfdc21

Down-regulated or lower (250):
Eno1, Myo6, Mme, Arhgap23, Rnf125, Erbb4, Cdc42bpb, Rasal2, Mmab, 4833420G17Rik, Ugt2a3, Cyyr1, Selenbp2, Lactb2, Ppp1r9a, Mug2, Gm4956, Mims1, Cdc42bpa, Robo1, Esm1, Aldh5a1, Gch1, Zzz3, Flt1,
Plxna2, Clstn3, Oit3, Cd276, Cdk6, Cyp4b1, Retsat, Rps2, Ptprb, Tspan7, Sema6a, Sucnr1, Cyp3a59, Ppp1r3e, Dcun1d4, Alg10, Fam171a1, Mmrn2, Fig4, Gstm3, Fam135a, Pdp2, Ehd3, Colec10, Arhgap31,
Mia2, Gm5345, Ndufa12, Dock4, Cadm3, Gm14586, Syt1, Gm5537, Wdr6, Gprin3, Ces2c, Gm15899, Gm19680, Tnrc6b, Crim1, Gsta2, Nr1d1, GM21967, Mob1b, Akr1e1, Ppara, Decr2, Sh3pxd2a, Dixdc1, Pdk1,
Plcg1, Kdr, Lin7c, Cnot1, Eea1, Ralgapa2, Mup-ps16, Pdhb, Zfp704, Ltbp4, Sall2, Abcd3, Sc5d, Acsl5, Adgrl4, Pakap, Fam124a, Rnf152, Gm28539, Slc1a2, Chd3, Cebpe, H2-Q7, Zfp982, Lmbrd2,
Pde2a, Mcc, Nln, Npr2, Eepd1, Sorbs1, Zxda, Clec2h, Cyp2c40, Arsb, Gpam, Usf3, Fcmr, Lrit1, Hsd3b9, Thnsl2, F8, Tenm3, Bdh2, Cmtm4, Habp4, Rtn4ip1, Elovl6, Ces2d-ps, Mup-ps1,
Cbx3-ps6, Plscr2, Dlc1, Alas2, Sox5, Insig1, Pkd2, Mfn2, Stard4, Cryl1, Mup20, Ccl27a, Cavin2, Tm7sf3, Psd3, Mup11, Prss8, Tiam2, Txnip, Thrsp, Pcdh12, Ddr2, Ces2e, Cd300lg, Gm10600,
Or5m3b, Erg, Sdha, Srcap, Pbx1, Chp1, Prkaa2, Vps41, Gm2223, Rcbtb2, Gm8783, Rmnd5a, Slc25a37, Flt4, Gbe1, Spg11, Bco2, Vars2, Idi1-ps1, Slc22a28, Fabp1, Fez2, Mccc1, Shank3, Svip,
Dll4, Acss2, Timp3, Dock9, Bcl2l13, Aqp8, Camk1d, Sort1, Lhfpl2, A1cf, Acly, Clmn, RP23-218K15.5, Cib3, Marchf8, Ugt3a1, Gpihbp1, Mkrn2os, Sgms2, Ccnd1, Gm15725, Pfkm, Zhx2, Tmem260, Ube2h,
Hipk2, Myo10, Scd1, Fitm1, Add3, Mup2, Adgrf5, Aqp11, Gapdhrt, Sfxn5, Ddah1, Fbxl20, Ajuba, Trim12a, Tek, Tie1, Dnaaf9, Cdc14b, Mup19, Tmem63b, Unkl, Vipr1, Cfhr1, Egfem1, Ces2a,
Gm15801, Pdpr, Tbcel, Copz2, Cyp2r1, Exph5, Snap47, Atg7, Lipg, Kat2b, Gm4202, Isoc2b, Igfbp3, Npr1, Tmcc3, Robo4, Ackr5, Nr2f2, Gm12070, Plekhb1, Foxn3, Folr2, Pttg1, Pgam1-ps2, Hmga1

Gene list: Infected Uninfected Citrobacter Rodentium GSE111097 1
Study: GSE111097
